Organism: Mus musculus
Source: Enrichr library Microbe Perturbations from GEO
Set type: genes differentially expressed after infection
Resource: http://www.ncbi.nlm.nih.gov/geo/

Up-regulated or higher (318):
1200015M12Rik 1200016E24RIK 3930401B19Rik Fam241a Coxfa4l3 Acod1 Acp3 Acp5 AI607873 Akr1a1 Anxa1 Anxa5 Apol7a Apol7c Arf4 Arl4c Atf3 Atp1b3 Atp6v1d Atrip AW112010 B2m Basp1 Batf Blnk
Bri3 Bst2 C030046G05 C2 Calhm6 Ca13 Casp1 Casp4 Casp8 Ccl2 Ccl22 Ccl3 Ccl4 Ccl5 Ccl7 Ccl9 Ccnd2 Ccng2 Ccr7 Ccrl2 Cd14 Cd1d1 Cd200 Cd274 Cd38
Cd40 Cd69 Cd70 Cd83 Cd86 Cdkn1a Cebpb Cflar Ch25h Chmp4b Clec4e Clic4 Cmpk2 Cpeb4 Csrp1 Cxcl10 Cxcl16 Cxcl2 Cxcl9 Daxx Dck Dennd5a Dnaja1 Dnajc7 Dtx3l
Dusp1 Dusp2 E430024C06RIK Ebi3 Ehd1 Epsti1 Fam177a Fcer1g Fcgr1 Fcgr2b Fcgr4 Fgl2 Fmnl2 Fpr1 Fpr2 Fscn1 Gabarap Gadd45b Gbp10 Gbp2 Gbp3 Gbp6 Gbp7 Gch1 Ghitm
Glipr2 Glrx Ifit1bl1 Ubb-ps Gm9706 Grina Gsto1 Gvin1 H1f2 H2-K1 H2-L H2-Q6 H2-Q7 H2-T23 H2-T22 H3f3b Hax1 Hck Helz2 Herc6 Hmgn3 Hmox1 Hsd17b11 Hspa1a Hspa1b
Htra4 Icam1 Ifi203 Ifi204 Ifi27l2a Ifi35 Ifi47 Ifih1 Ifit1 Ifit2 Ifit3 Ifitm2 Ifitm3 Igtp Iigp1 Il12b Il15 Il1a Il1b Il1rn Il6 Inhba Inpp5b Irf1 Irf7
Irf8 Irgm1 Irgm2 Isg15 Isg20 Itm2b Itm2c Junb Kctd14 Klf6 Lacc1 Lamp2 Lap3 Laptm4a Lcn2 Lgals3bp Lgals9 Lgmn Lilrb4a Lsp1 Ly6c1 Ly6a Map2k1 Marchf5 Marcksl1
Mdfic Mlkl Mmp13 Ifi211 Mndal Mpeg1 Mreg Mrpl13 Ms4a4c Ms4a6c Ms4a6d Mt2 Mx1 Mxd1 Myo1g Nampt Ncf1 Ndrg1 Nfkb1 Nfkbia Nfkbib Nfkbiz Nherf1 Niban1 Nmi
Npc2 Nt5c3 Il4i1b Nup88 Oas1a Oas3 Oasl1 Oasl2 P2ry14 Parp12 Parp14 Parp9 Pdzk1ip1 Phf11d Pkib Pla1a Plaat3 Plac8 Plgrkt Pnp Pnp2 Poglut1 Ppdpf Procr Psma4
Psmb10 Psmb8 Psmb9 Psme1 Psme2 Ptgs2 Ptpn1 Pttg1 Ifi209 Rab10 Rab8b Rap1b Rapgef2 Rfk Rftn1 Rgs1 Rnaset2b Rnf114 Rnf115 Rnf19b Rnf213 Rsad2 Rtp4 Saa3 Samd9l
Samhd1 Samsn1 Sap30 Sat1 Sbds Selenow Sema7a Serpina3g Serpinb2 Serpinb6b Serpinb9 Serpinb9b Serpine1 Sgk1 Shisa5 Slamf7 Slc15a3 Slc3a2 Slc7a2 Slfn2 Slfn4 Slfn8 Socs3 Sod2 Sowahc
Sp100 Sqstm1 Srgn St8sia4 Stat1 Stat4 Stx11 STXBP3A Sumo1 Svbp Swap70 Tagap1 Tapbp Tgm2 Tgtp1 Thbs1 Tnf Tnfaip2 Tnfaip3 Tnfrsf1b Tnfsf9 Tnip1 Tor1aip1 Tor1aip2 Traf1
Trim25 Trim30a Trim30d Tspo Txn1 Txndc17 Ubc Upp1 Usp18 Vwa5a Wfdc17 Wfdc21 Wnk1 Xaf1 Zbp1 Zfp36 Znfx1 Zup1

Down-regulated or lower (282):
Kpna2, Clec4a2, Ppia, Gm5526, Clptm1l, Eif3i, Mrfap1, Rps6-ps4, Oxct1, Sec61b, Rps16-ps2, Arpc4, Rps3a1, Pld3, Tgfbi, Rps27rt, Gpx1, Tyrobp, H2-DMa, Cct5, Rps18-ps6, Ndufv3, Plet1, Ddx39a, Sh3bgrl3,
Rpl36al, Dmac1, Fbl, Rpn1, Rpl35, Rps8, BC094435, Atp6ap2, H2ac23, Snrpe, Atp5pb, Taf9-ps, C1qbp, Ptma, Cks1b, Ranbp1, Smdt1, Cnbp, Emp3, H2-Ab1, Aprt, Gng10, Itgb2, Rpl18, Ndufb11,
Prkcb, Kcnn4, Pygl, Atp5me, Cdh1, Impdh2, Ctsh, Xbp1, Gm10268, Eif5a, Rps27a, Pgd, Snrpg, Fn1, Paics, Hsp90ab1, Nhp2, Sptssa, Ndufa1, Atp5pf, Ucp2, Tmco1, Ctsd, Ifi30, Stfa2l1,
Napsa, Kctd12, Spint1, LOC100503055, Hspd1, Ndufb5, Cyc1, LOC100044627, Set, Emg1, Hmgn2-ps1, Asah1, Atp5pd, Gm10269, Slc25a5, Stt3b, Mgl2, Hmgn1, Rpl27, Rpl36, Ncf2, Rpsa, Ndufs8, Uqcrb, Fh1,
Cyba, Mmp8, Gm16409, Cd24a, Lyz2, Ltb, Gsn, Aldh9a1, Rps11, Herpud1, Rpl14-ps1, C1qa, Eef1g, Cd36, Eif4a1, Psap, Cox6a1, Rpl14, Colgalt1, Rpl3, Arg1, Oaz1, Clec4b1, Ndufa13, Cfp,
Sdf2l1, Coro1a, Mdh2, Idh3g, Ndufb6, Plbd1, Septin9, Cox5a, Srsf9, Rpl11, LOC100504949, Gpi1, Mcub, Rps17, Gdi2, Srm, Eef1b2, Tomm5, Ppib, Hexb, Atp5f1d, Atp5f1a, Rpl4, Cct2, Gusb,
Csf1r, Rps2, Rpl6, Hnrnpa3, Ndufa8, Gm8225, Vdac1, Degs1, Uba52, Gm10709, Rpl13a, Gm12508, Atp5mc3, Cct6a, Rps15, Snrpb, Pf4, Egr2, Rpl7a, Eef2, Tubb5, Cdk2ap1, Vdac2, Gcsh, Qdpr,
Calr, Odc1, Unc119, Higd2a, Rexo2, Romo1, Lgals1, Hint1, Etfb, Uqcr11, Taldo1, Gm2a, Rpl13, Trf, S100a9, Snu13, Flna, Spcs3, Ciao2a, Nme2, Rpl32, Rps5, Tuba1b, Gnai2, Eno1b,
Eif3k, Gltp, Asb2, Ccl6, Mmp12, Cotl1, Uqcrc1, Glrx5, Hexa, Snx17, Arhgdib, Pfn1, Spp1, Ptgs1, Tomm6, Alox5ap, Ivns1abp, Gm2710, Pitpna, Ran, S100a4, Lyz1, Csf2rb, Snrpd2, Rpl8,
Rpl18a, Cox4i1, Anp32b, Npm1, Clec4n, Cyb5a, Cd52, Atp6ap1, Atp5f1e, Emilin2, Ckb, Tcp1, S100a6, Kcnk6, Tkt, Pacsin2, Ybx3, Naca, Itgax, Dok2, Ppp1ca, Rbbp7, Shtn1, Emb, Myadm,
Vat1, Anxa3, Rpl10a, Twf2, Lpl, Tomm20, Fxyd5, Snx3, Rpl17-ps9, P4hb, Nudcd2, Tma7, Arl6ip5, Nutf2, Atp5f1b, Tm6sf1, LOC630855, Scd2, GM20253, S100a8, Idh1, Myl6, Taf10, Rps10, H2-Eb1,
Rpl36a, Polr2l, Pebp1, Slc2a1, Pkm, Mfge8, Elovl5

Gene list: Lactobacillus acidophilus NCFM_mouse_dendritic cells_GDS3813_microbe:21
Study: GDS3813
